Cinacalcet_SNU-1
Homo sapiens, Harmonizome dataset Tahoe Therapeutics Tahoe 100M Perturbation Atlas

Cinacalcet perturbation in SNU-1 cell line (Tahoe Therapeutics)

Set type: drug perturbation
Association: gene-drug perturbation associations by differential expression of gene following drug perturbation
Measurement: gene expression by RNA-seq

Increased expression (100):
- EEF2 (eukaryotic translation elongation factor 2)
- CPED1 (cadherin like and PC-esterase domain containing 1)
- TMSB4X (thymosin beta 4 X-linked)
- HSPA5 (heat shock protein family A (Hsp70) member 5)
- PDE4B (phosphodiesterase 4B)
- LPP (LIM domain containing preferred translocation partner in lipoma)
- GOLGA4 (golgin A4)
- SCD (stearoyl-CoA desaturase)
- ERO1A (endoplasmic reticulum oxidoreductase 1 alpha)
- VCL (vinculin)
- TJP1 (tight junction protein 1)
- INPP4B (inositol polyphosphate-4-phosphatase type II B)
- RBMS3 (RNA binding motif single stranded interacting protein 3)
- ENO2 (enolase 2)
- CRIM1 (cysteine rich transmembrane BMP regulator 1)
- HDLBP (high density lipoprotein binding protein)
- PCBP2 (poly(rC) binding protein 2)
- NFAT5 (nuclear factor of activated T cells 5)
- LOC112694756 (uncharaterized LOC112694756)
- PDGFC (platelet derived growth factor C)
- SSBP2 (single stranded DNA binding protein 2)
- TTC3 (tetratricopeptide repeat domain 3)
- COPA (coat protein complex I subunit alpha)
- PPP1R15A (protein phosphatase 1 regulatory subunit 15A)
- CANX (calnexin)
- LDHA (lactate dehydrogenase A)
- ELOVL5 (ELOVL fatty acid elongase 5)
- ZCCHC7 (zinc finger CCHC-type containing 7)
- SEC31A (SEC31 homolog A, COPII component)
- PGK1 (phosphoglycerate kinase 1)
- GNPDA1 (glucosamine-6-phosphate deaminase 1)
- CAMKMT (calmodulin-lysine N-methyltransferase)
- CNOT6L (CCR4-NOT transcription complex subunit 6 like)
- ZEB1 (zinc finger E-box binding homeobox 1)
- CACNB4 (calcium voltage-gated channel auxiliary subunit beta 4)
- ECT2 (epithelial cell transforming 2)
- EVI5 (ecotropic viral integration site 5)
- RBPJ (recombination signal binding protein for immunoglobulin kappa J region)
- NFIA (nuclear factor I A)
- ADAM9 (ADAM metallopeptidase domain 9)
- PABPC1 (poly(A) binding protein cytoplasmic 1)
- COG6 (component of oligomeric golgi complex 6)
- HSP90B1 (heat shock protein 90 beta family member 1)
- FBLN2 (fibulin 2)
- EIF4A1 (eukaryotic translation initiation factor 4A1)
- CALR (calreticulin)
- FHIT (fragile histidine triad diadenosine triphosphatase)
- BIRC6 (baculoviral IAP repeat containing 6)
- NEBL (nebulette)
- TAC4 (tachykinin precursor 4)
- HSPD1 (heat shock protein family D (Hsp60) member 1)
- EIF4A2 (eukaryotic translation initiation factor 4A2)
- PLXNA1 (plexin A1)
- ENO1 (enolase 1)
- ZNF608 (zinc finger protein 608)
- RAB6A (RAB6A, member RAS oncogene family)
- GSK3B (glycogen synthase kinase 3 beta)
- SPRED2 (sprouty related EVH1 domain containing 2)
- MKLN1 (muskelin 1)
- EPB41 (erythrocyte membrane protein band 4.1)
- CD47 (CD47 molecule)
- P4HB (prolyl 4-hydroxylase subunit beta)
- EPS8 (EGFR pathway substrate 8, signaling adaptor)
- ANKRD17 (ankyrin repeat domain 17)
- SOX6 (SRY-box transcription factor 6)
- B3GALT1 (beta-1,3-galactosyltransferase 1)
- CALU (calumenin)
- GFPT1 (glutamine--fructose-6-phosphate transaminase 1)
- PMM2 (phosphomannomutase 2)
- VMP1 (vacuole membrane protein 1)
- XPOT (exportin for tRNA)
- AMOTL2 (angiomotin like 2)
- FKBP10 (FKBP prolyl isomerase 10)
- AHI1 (Abelson helper integration site 1)
- ATP7B (ATPase copper transporting beta)
- MON2 (MON2 regulator of endosome-to-Golgi trafficking)
- RPSA (ribosomal protein SA)
- ROCK1 (Rho associated coiled-coil containing protein kinase 1)
- ZC3H11A (zinc finger CCCH-type containing 11A)
- GDI2 (GDP dissociation inhibitor 2)
- PRPF38B (pre-mRNA processing factor 38B)
- BNIP3L (BCL2 interacting protein 3 like)
- CSF1 (colony stimulating factor 1)
- FNDC3B (fibronectin type III domain containing 3B)
- PNISR (PNN interacting serine and arginine rich protein)
- SMC3 (structural maintenance of chromosomes 3)
- SEC23A (SEC23 homolog A, COPII component)
- NQO1 (NAD(P)H quinone dehydrogenase 1)
- GARS1 (glycyl-tRNA synthetase 1)
- HDAC9 (histone deacetylase 9)
- TGFBR3 (transforming growth factor beta receptor 3)
- PTTG1IP (PTTG1 interacting protein)
- GANAB (glucosidase II alpha subunit)
- TXNIP (thioredoxin interacting protein)
- PPP3CA (protein phosphatase 3 catalytic subunit alpha)
- CAMK1D (calcium/calmodulin dependent protein kinase ID)
- SMYD3 (SET and MYND domain containing 3)
- TMEM87A (transmembrane protein 87A)
- YARS1 (tyrosyl-tRNA synthetase 1)
- HELZ (helicase with zinc finger)

Decreased expression (100):
PTMA, PDE4D, RPS6, TPT1, RPS2, AHNAK, MKI67, RPS8, RPL26, BMP10, RPL34, RPLP1, ACTG1, EIF1, RPL38, RPL17-C18orf32, ANXA1, RPS19, RPL9, TM4SF1, MACROD2, RPL7, MYO5C, H1-4, ADAM10,
RPL19, RPL7A, NUCKS1, CCND1, ALDH3A2, RPL37A, RPL12, NAMPT, PKM, RPL36, CENPF, RPS12, DIAPH3, RPL28, SP100, IFI16, RPS13, TUBB4B, RPS23, ARL6IP1, RPL35A, ERC2, NPM1, RPS17, HJURP,
S100A11, NIPBL, GLI3, FER, TOP2A, TRIO, TXNRD1, RPS16, RPL11, IMMP2L, RPL23, SERPINB1, PAPOLA, SPRY4, RIGI, RPL21, ASPM, CARD16, NIN, KIAA1958, RPLP2, WSB1, HDGFL3, RPS24, GCLM,
HSPH1, YWHAB, RSRC1, SDK1, TRA2B, RFC3, RPS29, B2M, SPRY1, TAOK1, RPL27, MPHOSPH8, ARL15, PRH1, VTI1A, TNPO3, RPL14, CKAP2, PRRC2C, NMD3, ATP11B, RPL32, RPS3, PHIP, CREBBP
